Set: Genes Down-Regulated In Striatal Cholinergic Interneurons Of HdhQ111 Vs HdhQ20 PMID32681824
Species: Homo sapiens
Database: Enrichr library HDSigDB Human 2021
Study: PMID:32681824
Set type: gene signatures collected for Huntington's disease research
Resource: https://www.hdinhd.org/

Genes (1110):
BBX, ID4, ZNF644, TNKS2, CHST15, VPS13C, DISP1, SV2B, CELF5, PDE4DIP, LRIG2, ENTPD1, ZBTB44, GPR146, ITPKA, CPEB3, LAMC1, EDNRB, CX3CL1, SLC71A1, DMXL1, LMO7, ANK2, PHLDB1, GPR158,
HHIP, LTN1, HRK, TUBB2A, SLC6A1, CACNA1I, PRKCA, PPP1R3D, SPOCK3, SETD2, AEBP2, JMJD1C, HIPK4, PSD3, PLS1, FCHO2, ARFGEF1, MAN1A2, TP53INP1, PCDH11X, SLC7A14, RYR2, IL1RAPL1, SP1, MEIS2,
ZNF236, ZC3H12C, ARRDC3, PIGM, PCLO, TAB2, PHF3, INO80D, KMT2C, NCOR1, USP53, SLC24A2, FGFR3, RAB3C, SMG7, SLC30A7, ONECUT2, CSMD3, CEP162, SACS, PDE7B, NETO1, LIMCH1, POU3F1, SBF2,
CNR1, BRD4, ABCC1, ATF6, TTYH1, SOX6, ABCD3, AHCTF1, PTPN4, TET2, NRGN, RANBP2, LRRTM2, RIC8B, ANKRD12, ATL3, KLHL7, PLXDC2, TRERF1, GID4, ATP2A2, HERC2, MAL, TUBA1A, ATL2,
GPR155, STARD13, CBX5, CDK13, PEAK1, ANKRD63, B3GALT1, SLC2A13, ALG11, BMPR1A, MYT1L, JARID2, ATAD2B, SYTL5, ASH1L, SLC30A10, CCDC39, LCOR, MBP, GATM, XRN1, STAG2, CEP295, KIDINS220, REEP3,
CACNB4, PDE8B, GPR26, DCC, FAM184B, DZANK1, DACH1, DSCAML1, TEAD1, SLC4A8, SHANK3, TIAM2, PBRM1, TENM2, BDP1, CTDSPL, HPCAL4, UBQLN2, VAMP3, EPM2AIP1, PTPRE, ATP6AP2, ATP2B1, CAMTA1, ATRN,
TM9SF3, DGKI, FUS, KMT2E, PSKH1, KCTD16, PDZD2, FAM76B, TNIK, DDX3X, CDC5L, DDX3Y, UBR4, TMEM178B, ARID2, PKN2, MXI1, MED13L, TSPOAP1, NR3C2, SATB1, XPR1, ATRX, TMC7, GRM3,
SLK, DNAJC13, YTHDF3, NTRK3, FKBP9, SEMA6A, AKAP11, KCNJ2, KIF26B, FNIP1, SCN8A, CLASP1, SLC16A7, RFFL, CEP350, DNM2, APLP2, CCNO, AKAP8, KRT9, MIB1, MACF1, SYNPO2, PCDHB12, KDM6B,
PTBP3, MAP3K1, KCNK2, CARF, PUM2, BCOR, SMARCA2, SF1, LHFPL2, INKA2, SON, KCNA2, USP9Y, ZNF318, SLC44A5, MPPED1, NIN, ZFP41, EZH2, SLC4A4, EIF5B, DCLK1, SALL3, LRP1, CHST1,
MED13, KDM7A, PCF11, USF3, ATP8A1, CIRSR, SMCHD1, POFUT3, SOCS6, EP300, TNR, UBR3, ZFP36, IL6ST, MAN2A1, GLI3, HP1BP3, BMPR2, PLCL2, KCNJ4, IGFBP6, SORT1, CCAR1, MLLT3, LRPPRC,
ASCC3, ZBTB10, PLAAT3, TNRC18, PKNOX2, FILIP1, DDN, PTPRD, NFIA, SPRY2, KCNA4, TRPS1, SWT1, BCR, PDE8A, ROBO2, ANKS1B, PIGG, GABPB2, XRN2, ATRNL1, ANKRD26, CALR, NAV2, CANX,
TTC3, APC, CKAP5, GXYLT1, CACNA2D1, DUSP14, IL1RAP, ANO3, LMBRD1, MBNL1, CHL1, RORB, CDR1, ITGAV, EPC2, SAMD8, ITGB1, TTC39B, RB1CC1, PCDH11Y, L1CAM, CDK19, ZHX2, SIPA1L1, NHSL2,
LZTS3, VPS13B, FOXO1, ZBTB18, ZDHHC20, DUSP11, DHX9, PPARGC1B, DOCK7, NPAS2, SF3B1, ACVR2A, SYT11, SDCCAG8, PRKCE, KLF9, FOXK1, ARHGAP21, GSK3B, TSPAN13, ZFHX4, DAB1, RBM26, RBFOX1, SCMH1,
RTN4RL1, CNTN1, SELENOP, SYPL1, CMYA5, TSPAN14, SPTAN1, ERBIN, PCM1, TSHZ1, OPALIN, PDIA3, CPEB4, PLXNA2, FA2H, KCNQ5, SLC39A10, SYT6, NEDD4L, GLG1, DOCK3, CACNG4, ADAM17, XKR4, CPSF6,
SPOP, PPFIBP2, SCUBE3, GOLGB1, GPR6, ZSWIM5, MLLT10, SMC3, TRIM71, SCAMP1, RNF144A, CTDSP2, ZBTB41, LRBA, DGKH, CACNA1B, JCAD, ZFHX2, ZBTB37, B3GALT5, LSAMP, HOOK3, FAM135B, PRR5L, YLPM1,
EPC1, SAMTOR, ZDHHC17, CELSR2, ARID1A, ZNF804A, ADORA2A, VPS37B, AHNAK, PTPRS, RPRML, DICER1, MTMR10, EGR3, JAM3, CARHSP1, MLIP, RMND5A, OXSR1, MCF2L, TRIB3, FNDC3B, PTPN12, UGT8, CCDC88A,
PABPC3, WASL, PPP1R16B, RCOR1, ZCCHC24, LRP1B, TMX4, ZYG11B, FAT3, KCNA1, KCNH5, DBN1, SLC30A1, CELF2, ANKHD1, VEGFA, SH3RF2, SFPQ, SCN3A, CCNE2, NCAM2, LINGO3, KCNH4, HTR1B, NBAS,
SYNPO, UGGT1, SIK3, ARHGAP5, SSTR3, KITLG, SERINC1, ZC3H6, KIAA1549L, PSAP, HUWE1, TRANK1, KCNMA1, FOXO3, CPD, PDS5B, SETBP1, RORA, SORL1, GJC3, TENM3, USP24, GRIA2, AMOTL2, FOXP2,
BCL11B, PCP4L1, ARPP21, ATP2B2, TMEM158, PCSK2, DIP2B, TASOR2, SPTB, SECISBP2L, ATXN7, VLDLR, FGD4, PCDHGB7, HLF, NECAB1, ACTN1, ASTN1, KDM3A, ZNF483, CCDC47, JPH1, GAB1, IGFBP5, UNC80,
KCNJ10, WIPF3, CADM2, CD47, CDK7, AGO2, DNMT3A, CD4, PER3, EPHA7, INHBA, SH2B3, PCDH1, SNTB2, WNT7A, ARPP19, RARG, THRB, TACC1, GSE1, SORBS2, SCN4B, RGS7BP, ANKRD28, PEG10,
KAT6B, MAML1, FGF14, PIK3C2B, GRIN2A, SHC3, KSR2, IGF1R, CACNA1C, PRKAA2, ZNF362, PCDHB10, PPP4R3A, TCAF1, TET3, SEMA5A, UNC5C, DDX5, NOL4, NBR1, BACH2, PKD1, CHD1, OSBPL8, YOD1,
ADAMTS3, TUBB, PCDH7, YPEL2, WIPF1, SYT4, RASAL2, RBM27, HECW2, BAZ2B, PPP1R1B, CCSAP, SYNE1, ZXDC, RARB, PLAG1, CELSR3, GPD1, MEF2A, TJP1, NFASC, SSR1, GARRE1, SLC38A2, MFAP3,
TM9SF2, RIC1, RAMP1, IDS, PAG1, CEP290, RPS6KA3, TTYH2, LRRK2, SRGAP3, ZBTB20, DOT1L, HERC1, CEP85L, PRPF8, SPATA13, TANC2, VPS13D, TMX3, ZNF831, ZBTB7A, EWSR1, PBX1, PROX1, USP32,
PLEKHA6, AKAP9, CRTC3, ENPP5, TMEM106B, ANK3, BAIAP2, LRP6, DNAL1, NTRK2, PPM1L, TNS1, KMT2D, ETV5, CTSB, SPRED1, MATR3, ACVR1C, NR3C1, SMAD3, TENM4, CHD2, WWTR1, RGS17, MDN1,
CLTC, ILDR2, ZNF292, SPECC1, YEATS2, DRD1, SALL1, ARID1B, MAT2A, LMO3, ABHD13, NRN1, PIK3R1, ADRA2A, PIK3C2A, FRYL, PLCB1, SPOCK1, PRKCH, ATXN1, WASF2, KCNN3, OPA1, TCF7L2, PRR14L,
BRAF, RNF150, HIC2, NRXN3, SELENOI, POU2F1, TRPM7, PDE10A, DLG2, KAT6A, FRY, TMOD1, CREBBP, ACAP2, MIER3, NOTCH2, SHISA7, STT3A, USP9X, GAS7, SGK3, UTY, PKP4, TMEM35A, TRO,
FBRS, GUCY1A2, AFF1, KDM3B, PWWP2A, PTER, MARCHF6, ANKHD1-EIF4EBP3, ST18, NCEH1, CREB5, RAVER2, LRRC8B, PPP1R9A, SCAPER, PPARGC1A, RYR1, GAREM1, NUP153, IKZF4, KCNH1, KTN1, TMEM44, DESI2, STRBP,
SHISA6, ELOVL2, ABCA1, DNAJC3, SLC44A1, SPEN, MMP16, ZNF638, ZSWIM6, SRGAP1, USP6, LEMD3, RDX, PABPC1, DCP1A, UBN2, NAA15, RC3H2, HOMER1, DAG1, GABRG3, SORBS1, PXDN, PHIP, CACNA1D,
CELF1, TPP2, CHGB, KCNV1, GPAM, VPS13A, NCOA1, HOOK1, MOBP, ACSL3, ITPR1, ITGB8, TCF12, RFX3, FAM184A, CAPRIN1, ZNRF3, UBR1, NCAM1, KLHL42, TASOR, CHD9, CLMN, GABRB1, KCTD1,
FYCO1, ZNF281, SERPINI1, PRRC2C, RICTOR, TUT4, CCND2, DST, AKAP5, MAN2A2, SKP2, SLC4A10, NFAT5, PTCH1, LARP4, SLC38A4, ETNK1, PGAP1, TAB3, HACD3, ATF7, MBD5, TMEM245, KCNH7, NEGR1,
PCDH9, RASGRP1, DYNC1H1, TOB1, SLC25A37, RGS8, LYST, WDFY3, RLIM, NCOA6, RREB1, MARF1, P4HA1, KREMEN1, ZKSCAN8, SKIL, COCH, GPHN, TENT2, RAI1, SIRPB1, DNAJB14, HIVEP2, REV1, MARCHF7,
LRRC7, MEG8, SLC1A3, LRRN2, PHC3, PLXNA4, NFIC, SLC22A23, NR6A1, ADAM22, TAOK1, TPBG, STOX2, FRMD4B, SCN1A, ZC3H13, ZBTB38, PURB, PUM1, KLF3, SLC7A2, MYO5A, CHD7, TMEM121B, FRAS1,
FUT9, AGO3, XKR6, GPRIN3, MBNL2, ZNF462, TMEM278, PLCE1, KALRN, SLITRK4, EPHA4, NFIB, ZFHX3, NPTX1, TRIM25, GPM6B, ZDBF2, TUBA1B, SLC1A2, ARL5B, GULP1, RC3H1, VCPIP1, ZCCHC14, LPGAT1,
CECR2, DENND4C, ZC3HAV1L, MPRIP, PCYOX1, ID3, PURA, DENND1B, ANKRD33B, QSER1, PDGFC, KBTBD8, ERC2, KCNIP2, MT-ND5, PEG3, ZBTB34, PHTF2, IL33, BTBD7, PIGC, STXBP5L, FBXO32, CDKL5, USP2,
CLSTN1, BSN, NEDD4, ABL2, LRGUK, PCDHB11, ASXL2, GRIA3, SCN2A, NVL, MYCBP2, RSF1, SEC24B, ZNF704, NGEF, PLP1, ZNF451, DIAPH2, NBEA, NFATC3, TRMT9B, MAN1A1, BRI3BP, CHRM1, FLRT3,
LGR4, VIRMA, PIKFYVE, FERMT2, PELI2, MGA, SYT1, FAM107A, THSD7A, SPARCL1, PUS10, CSPP1, BIRC6, C8orf44-SGK3, BRD10, RFX1, FAM78A, ENTPD7, SLC35F3, AFDN, ARHGAP12, ST8SIA3, BAHCC1, KDM6A, SLC5A3,
RNR2, FRRS1L, ITSN2, TCF4, MAGEE1, FNBP1L, SMARCA4, POU2F2, EPHB1, NEFL, SYNCRIP, PPM1K, TAF15, MIDEAS, TUBB2B, ZNF652, TET1, FOXP1, WWC1, KCNAB1, GRM5, SERBP1, PCNX1, REV3L, SFT2D2,
NECTIN3, ZEB2, ADGRL3, KATNBL1, INPPL1, CTTNBP2, SERINC3, KMT5B, ARID5B, RFX7, CSMD1, SLITRK2, APP, UBE3A, PCDHB9, RNF169, NUP98, LATS1, ARHGEF12, TMOD2, UBR5, ADRA2C, SPTBN1, ZZEF1, ADAM10,
SLITRK5, CLIP1, DPY19L4, ATP6V0A1, TGFB2, TRIO, LIN54, CAMK4, ETV1, ZDHHC21, MYO9A, ARHGAP32, PRPF40A, NCAN, DUSP18, CBX2, ERF, PLK5, TGFA, DDIT4L, AUTS2, NCOA3, EGR1, DLGAP2, PANK3,
DOP1A, GLI2, MAP3K2, UTRN, TNRC6C, SCAI, NFIX, ZFP36L2, ADCY5, ROBO1, TTBK2, NEXN, CACNA1E, SEMA6D, ALCAM, CLOCK, ARK2C, LMBRD2, KIAA0232, G2E3, STRN, NR4A2, RYR3, APOE, GPM6A,
ADGRL2, ABCA5, ATG7, WNK1, GABRB3, PRR12, PTTG1IP, PCDH17, SCD, PPP3CA, PENK, CHTOP, SERTAD4, DDX6, NCOR2, PDS5A, SHPRH, CCNT2, MN1, KDM5A, MBD6, NRCAM, TNRC6B, LRRC10B, UNC13C,
QKI, TLCD4, KBTBD11, SIAE, AGAP2, KCND2, ABHD2, MANEA, ZMIZ1, SMG1, PLK2, HSP90B2P, AFF4, ELF2, CPEB2, MTF2, KLHL34, CNTNAP5, LRP8, NBEAL1, HSPA5, NIPBL, PITPNM2, DNM3, CNOT6,
SEL1L, KMT2A, TAF4, BRWD3, TMEM131, FOXN2, KCNB1, EPRS1, PLAGL2, CSMD2, HSP90B1, UBR2, DIAPH1, ENPP4, ZNF532, RABGAP1L, TRAF3, NRP1, SOX8, ELK4, SIRPA, DOCK4, ENAH, TTLL4, TNRC6A,
TLN2, NLGN1, PTCHD1, NSD1, UBXN2B, ACTN2, NORAD, LNPEP, RO60, NETO2, BMP2K, CCNJ, GRIN2B, STC1, GRIK2, TRIP12, KIF5B, SNRNP200, ADAMTSL1, KCNIP3, SIRPG, SYT14, TOGARAM1, DLG1, RAPGEF2,
CREB1, UNC79, MRTFB, GPR88, ITGBL1, BCL11A, SVIL, SLC26A2, CTNND1, CYLD
